Homoharringtonine_SW 900
Homo sapiens, Harmonizome dataset Tahoe Therapeutics Tahoe 100M Perturbation Atlas

Homoharringtonine perturbation in SW 900 cell line (Tahoe Therapeutics)

Set type: drug perturbation
Association: gene-drug perturbation associations by differential expression of gene following drug perturbation
Measurement: gene expression by RNA-seq

Increased expression (100):
- STC2 (stanniocalcin 2)
- TRIO (trio Rho guanine nucleotide exchange factor)
- ERRFI1 (ERBB receptor feedback inhibitor 1)
- PLIN2 (perilipin 2)
- FAT1 (FAT atypical cadherin 1)
- DCBLD2 (discoidin, CUB and LCCL domain containing 2)
- SAMD4A (sterile alpha motif domain containing 4A)
- CXCL8 (C-X-C motif chemokine ligand 8)
- ENO1 (enolase 1)
- MYOF (myoferlin)
- AHNAK (AHNAK nucleoprotein)
- TXNRD1 (thioredoxin reductase 1)
- FAM13A (family with sequence similarity 13 member A)
- SLC35F3 (solute carrier family 35 member F3)
- GBE1 (1,4-alpha-glucan branching enzyme 1)
- H1-0 (H1.0 linker histone)
- GPC5 (glypican 5)
- ABL2 (ABL proto-oncogene 2, non-receptor tyrosine kinase)
- AHR (aryl hydrocarbon receptor)
- NAMPT (nicotinamide phosphoribosyltransferase)
- DST (dystonin)
- BNIP3 (BCL2 interacting protein 3)
- PAG1 (phosphoprotein membrane anchor with glycosphingolipid microdomains 1)
- AKAP12 (A-kinase anchoring protein 12)
- IMMP2L (inner mitochondrial membrane peptidase subunit 2)
- ANXA5 (annexin A5)
- HILPDA (hypoxia inducible lipid droplet associated)
- PCLO (piccolo presynaptic cytomatrix protein)
- SLC2A3 (solute carrier family 2 member 3)
- HNRNPU (heterogeneous nuclear ribonucleoprotein U)
- FBN1 (fibrillin 1)
- P4HA1 (prolyl 4-hydroxylase subunit alpha 1)
- HERC4 (HECT and RLD domain containing E3 ubiquitin protein ligase 4)
- PLOD2 (procollagen-lysine,2-oxoglutarate 5-dioxygenase 2)
- DUSP6 (dual specificity phosphatase 6)
- CRIM1 (cysteine rich transmembrane BMP regulator 1)
- PALM2AKAP2 (PALM2 and AKAP2 fusion)
- NSD1 (nuclear receptor binding SET domain protein 1)
- XPO1 (exportin 1)
- HIVEP2 (HIVEP zinc finger 2)
- FRMD5 (FERM domain containing 5)
- FOSL1 (FOS like 1, AP-1 transcription factor subunit)
- FLNA (filamin A)
- CSGALNACT2 (chondroitin sulfate N-acetylgalactosaminyltransferase 2)
- PTPRK (protein tyrosine phosphatase receptor type K)
- S100A10 (S100 calcium binding protein A10)
- LYST (lysosomal trafficking regulator)
- BIRC3 (baculoviral IAP repeat containing 3)
- CDC42EP3 (CDC42 effector protein 3)
- DNAH5 (dynein axonemal heavy chain 5)
- FRMD6 (FERM domain containing 6)
- CFB (complement factor B)
- PGK1 (phosphoglycerate kinase 1)
- HMGA2 (high mobility group AT-hook 2)
- PRKCA (protein kinase C alpha)
- SIRT1 (sirtuin 1)
- RASAL2 (RAS protein activator like 2)
- ZNF160 (zinc finger protein 160)
- SEPTIN7 (septin 7)
- MRPS6 (mitochondrial ribosomal protein S6)
- TIPARP (TCDD inducible poly(ADP-ribose) polymerase)
- EGFR (epidermal growth factor receptor)
- FMNL2 (formin like 2)
- GLS2 (glutaminase 2)
- SNAPC1 (small nuclear RNA activating complex polypeptide 1)
- LAMC2 (laminin subunit gamma 2)
- FHIT (fragile histidine triad diadenosine triphosphatase)
- SLC5A3 (solute carrier family 5 member 3)
- KDM7A (lysine demethylase 7A)
- YWHAE (tyrosine 3-monooxygenase/tryptophan 5-monooxygenase activation protein epsilon)
- RAPH1 (Ras association (RalGDS/AF-6) and pleckstrin homology domains 1)
- NALF1 (NALCN channel auxiliary factor 1)
- NOCT (nocturnin)
- VEGFA (vascular endothelial growth factor A)
- LPP (LIM domain containing preferred translocation partner in lipoma)
- ETS1 (ETS proto-oncogene 1, transcription factor)
- OGA (O-GlcNAcase)
- SEMA3C (semaphorin 3C)
- SPTAN1 (spectrin alpha, non-erythrocytic 1)
- UGCG (UDP-glucose ceramide glucosyltransferase)
- FLNB (filamin B)
- DNAH14 (dynein axonemal heavy chain 14)
- WSB1 (WD repeat and SOCS box containing 1)
- ZBTB10 (zinc finger and BTB domain containing 10)
- CEP250 (centrosomal protein 250)
- NEDD4L (NEDD4 like E3 ubiquitin protein ligase)
- FAM107B (family with sequence similarity 107 member B)
- SRGAP1 (SLIT-ROBO Rho GTPase activating protein 1)
- DARS1 (aspartyl-tRNA synthetase 1)
- BASP1 (brain abundant membrane attached signal protein 1)
- RSF1 (remodeling and spacing factor 1)
- ZNF217 (zinc finger protein 217)
- PTPRN2 (protein tyrosine phosphatase receptor type N2)
- DENND5B (DENN domain containing 5B)
- RND3 (Rho family GTPase 3)
- CCNT2 (cyclin T2)
- SERTAD2 (SERTA domain containing 2)
- OBSCN (obscurin, cytoskeletal calmodulin and titin-interacting RhoGEF)
- PRPF40A (pre-mRNA processing factor 40A)
- DNAJC5 (DnaJ heat shock protein family (Hsp40) member C5)

Decreased expression (100):
GAPDH, PTGS2, FN1, CYP1B1, ITGA1, HSP90B1, ASPH, PIM3, VCL, GLIS3, MT2A, ATP2B1, SYT1, EXT1, TBC1D8, EGR1, HLA-B, FTH1, HSPA5, ITGA2, SEC31A, NRIP1, PELO, PTMA, LOC102724023,
PABPC1, NRP1, FNDC3B, CALU, HIF1A, COPA, FTL, CDH11, NTN4, TMSB10, RBM39, P4HB, B2M, TXNIP, TOP1, HNRNPH1, B4GALT5, SFTPA2, VIM, GFPT1, ARID4B, GNAS, ACBD3, RRBP1, NPAS2,
NCOA7, VMP1, RABGEF1, WWTR1, IFI27, ARIH1, ARL6IP1, CUL3, IER3, FNBP1, MBD5, ZFAND3, RAB2A, YBX3, MKI67, LCORL, BIRC6, MON2, SMOX, CLINT1, FNDC3A, MCTP2, EPS8, TPT1, CANX,
HS2ST1, YME1L1, ANKRD11, ASH1L, KSR1, KLF10, ACTN4, RERE, SETD5, SUCO, SEC24A, SEC23A, SSH1, SPRED2, ANKHD1, CTNNB1, CD44, RAB7A, APLP2, ITGB1, SOS1, GOLGA4, EIF2AK3, ANKRD28, ERO1A
